Organism: Homo sapiens
Source: Enrichr library LINCS L1000 Chem Pert Consensus Sigs
Set type: genes differentially expressed after treatment with a drug or compound
Resource: https://maayanlab.cloud/sigcom-lincs/#/Download

Up-regulated or higher (248):
PAK1, CACYBP, IGFBP5, PLN, COTL1, AK4, NPM3, CX3CR1, GINS1, PCSK1N, SKP2, PRPF4, KLK6, ETV4, PCLAF, MYLK, PEG3, ATIC, JUN, CDCA3, PUM3, FKBP10, IFIT1, DIO1, DLK1,
GPC3, ASRGL1, COL2A1, HSPA12A, PLP1, CHL1, NCBP1, NPM1, NVL, CLEC11A, CCDC86, TIPIN, CES1, PSMD11, CCND2, MYCBP, NEFM, MRPS16, FEN1, ISG15, AURKA, SERPINA1, PARN, ASB9, HSPA5,
CHST11, TRIM14, IGF1, EBNA1BP2, LGR5, ANXA6, ABCC2, PUS7, PSTPIP2, HSPA8, NIT2, ASCL1, OGN, MGP, CITED1, MAPK13, TF, CDC20, PNO1, GGCT, TSLIG3A, RBM34, SERPINF1, GLDC, ZIC1,
EIF4A1, FKBP9, PCNA, CDC25A, ASS1, CGA, DEGS1, FUS, ADCY9, ENC1, UCK2, GAP43, FABP7, CDA, NOLC1, NOP56, MANF, MXRA5, ORC5, FERMT1, CTNNBL1, NCALD, DKK1, KLHDC8A, TIMM23,
DUSP6, KDM5A, PSMD1, CFI, TYRP1, FKBP11, MEA1, PALMD, HSD17B10, MRPL19, KLK10, RPL26L1, SOBP, PSRC1, RAD23B, SRSF7, KIF20A, S100B, SNTB2, NSG1, GREB1, IL17RB, KRT1, RRM2, KIF14,
POP5, MRPL3, ABAT, SCGB2A1, CEP55, PTPRN2, OAS1, RBP4, CIAO3, SMYD3, FILIP1L, SFPQ, ZBTB20, TCTN1, SOX10, NES, CAPN3, ANK2, NQO1, BRCA1, NMI, PSMD14, DSG1, ATP1A2, IFI44,
SFRP4, CAPN2, HMGA2, CHD7, BYSL, YKT6, TYMS, SLC16A4, TPX2, POLR3K, PMP2, ECD, ATP5MC1, ODC1, ADAM23, TSPAN8, DACH1, EPCAM, MAOB, HAL, NPTX1, PWP1, SCG2, BEX1, UBE2C,
GAL, LRP4, JMJD6, KLHL23, ELF5, AGAP1, KPNA2, IFI44L, PTPRZ1, ACLY, LPAR1, TUBG1, GEMIN6, BCHE, PRPF19, LGALS3BP, SDF2L1, TOR1A, PTTG1, CCNB2, C7, MPPED2, RXYLT1, GABPB1, ELOVL2,
CFAP20, MCM10, OAS3, MSLN, HMMR, SPATS2L, NOP2, ASPM, TMEM176B, DIRAS3, DNAJA1, PSMD6, KRT2, CENPF, NEFH, SPAG5, MELK, AHSG, PDIA3, CAPZB, RNF167, CP, ABCA8, TUBB4B, CXCL14,
SPINK2, MRPL57, SCG5, IARS2, PLK1, ESR1, TBL1X, WDR12, HTRA1, NAV3, PYCARD, DNAJC7, LPL, WWTR1, RET, BPHL, KLK5, SNRPD1, HOMER2, POLE2, AKAP12, ECI2, CRABP1

Down-regulated or lower (250):
ABHD4 ACKR3 ADAMTS1 ADGRE5 ADM ADRB2 ALCAM ALOX5 ANKRD10 ANXA1 APBB2 APOLD1 AQP3 AREG ARNT2 ASNS ASPN ATF3 ATP6V0B BEX4 BIRC3 BLNK BLVRB BSG BTG1
C5AR1 CA2 CBS CCN1 CCN2 CCNG2 CCR7 CD40 CD46 CD48 CD53 CD55 CD59 CDKN1A CDKN1B CDKN1C CHAC1 CHGB CHMP6 CHPT1 CITED2 CLEC2B CLEC4A COL15A1 COXFA4L2
CREM CRIP2 CRISP3 CRISPLD2 CSF2RB CSRP2 CTSS CXCL2 CXCL5 CYBB CYP1B1 CYP4B1 CYTIP DAPK1 DAXX DCK DDIT4 DEPP1 DHCR7 DUSP5 DYRK3 EFHD1 ELK3 EMP1 ETS2
EVI2A EZR FABP4 FADS3 FAM13A FGFR3 FKBP4 FOSL2 FOXN3 FZD6 GADD45A GALNT7 GAS1 GCHFR GEM GJA1 GNA11 GNG11 GPNMB GPR137B GPR183 GRAMD4 GRB7 GREM1 HBB
HDGFL3 HECA HLA-DQA1 HLA-DRB1 HMGCR HMOX1 HPGD ID1 IFNGR1 IKZF1 IL1RN IL7R INSIG1 ITGA6 JAG1 JCHAIN KLF2 KLF9 KLHL24 KLRB1 KRT13 KRT17 KRT19 KRT8 LAMA5
LBH LEF1 LITAF LRP12 LRRC32 LSP1 LY75 LY96 LYPLA1 LYZ MAPKAPK2 MDFIC MGAT4B MICB MKNK2 MMP11 MMP12 MMP19 MMP9 MSMO1 MT1G MT1X MTA1 NFIL3 NHERF1
NPC1 NUDT9 NUPR1 PANK3 PDP1 PIEZO1 PIK3CA PIK3R1 PLBD1 PLVAP PLXNB2 PLXNC1 PMAIP1 PMP22 POU2AF1 PPP1R3C PROM1 PRR15L PSAP PSCA PTGES PTPRK PXN R3HDM4 RASGRP1
RBM47 REG1A RGCC RGS13 RGS2 RND3 RPL39L RPS6KA2 RRAGD RUBCNL S100A2 S100A8 S100A9 S1PR1 SC5D SCD SDC2 SDC4 SDCBP SDS SELENBP1 SEMA6A SERINC1 SERINC5 SERPINB9
SESN1 SGK1 SH3BGRL SH3TC1 SIK1 SKAP2 SLC19A2 SLC25A1 SLC3A2 SLC6A8 SLC7A5 SLC7A8 SPAG4 SPP1 SRD5A1 SREBF1 SREBF2 SRGN STC1 STOM SUN1 TBC1D9 TBX3 TCEA1 TCL1A
TFRC TGFB1 TGIF1 THBD TICAM1 TLE5 TMPRSS2 TNFAIP8 TPM2 TPSB2 TPST2 TRAM1 TRIB3 TSC22D1 TSC22D3 TSPAN13 TSPAN4 TUFT1 UBE2B UGCG UPP1 VAT1 ZFP36 ZNF331 ZSCAN18

Set: Ellagic-Acid
